Organism: Homo sapiens
Source: Enrichr library LINCS L1000 Chem Pert
Set type: genes differentially expressed after treatment with a drug or compound
Resource: https://clue.io/

Up-regulated or higher (104):
TM9SF1 HLA-DRA CDHR1 CARMIL1 NPR1 ZRSR2 GAPDH UBQLN2 APEH SMC1A ARID4B NVL DNAJB4 PTK2B CHKB ZPBP BHLHE40 CEP76 MARS1 HOMER2 SORBS3 TBC1D1 DCAF10 DSG2 FBXO9
CYP2W1 TAF1A SNCA CFAP68 DNMT3L NAXD H2BC8 CCL25 DAZAP2 PWP1 ABHD6 CAPN10 CPD GRID2 CCR9 ATP6V1D ABCA6 CBLL1 FERMT2 DAPK1 FERRY3 ADCY9 APOE ITGAV C2CD5
PNP LAP3 CACYBP ZNF839 ASRGL1 CUL4B REEP5 NOTCH1 AKR1C2 CALU ERLIN1 ZNF93 AMACR ZNF84 BTF3P11 PMM2 INHBE ATRAID APOC1 BRD3OS CBFA2T2 HSD17B11 ETV2 CDC20 POLR1HASP
ZNRF4 TRAP1 DICER1 PROS1 ADH5 AOX1 RAD50 CACNG5 ALG12 GHR PLCE1 SLC25A13 CRTC3 ZP2 HEMK1 ENPP1 ITGB5 TRIM13 IGF1R CCDC30 ZNHIT1 LSM14A BATF CRY2 ARID5B
CACNG4 EIF1AX CTRB2 CDC14B

Down-regulated or lower (143):
BCAR3 STAT5B DOK4 JMJD6 COL4A6 HNRNPC COL5A1 GABRA5 H2AC4 CYP2C9 MYL9 ADGRE3 BTN3A1 APP ASB1 ELMO1 GABRG2 ADAM8 FUBP1 TFDP1 DUSP4 GUCY1A2 CNIH1 CD320 GTF2A1
ADGRA2 GPLD1 GNB3 CES3 BCL6 IKBKE CD84 DUSP3 CXCL2 GML RPN1 CACNG2 ADCY1 ADAM3A ARHGEF40 CASK GABPB1 COX6A1 LSR ADAM5 ANXA3 CYP1A1 ITGB5 H2BC5 ARMC8
GPRC5B DDOST SATB1 IL1B CENPA ACTB FLJ11292 CMA1 ACTR5 COA1 FERMT2 COX5B DDX19A EED CD47 GATA3 DLX4 CHRNA4 PSME2 DBN1 NENF BCL7A CNOT4 INPP1 WASF3
GDF2 TIMM17B GAS7 CDKL5 FRAT2 CDHR5 CDC16 PAFAH1B3 GPX7 C2CD2 OXCT1 KIFBP FGFR2 ARL1 FKBP14 FOLH1 DCAKD GTPBP4 CASKIN2 DAXX ZC2HC1C ANKRD36BP2 ALOX12 ASTN1 ALDH6A1
ACOT13 ANKLE2 LAGE3 ARSB GNAS CPA2 SACK1E GRK3 CCNC CLSTN1 TGFBR2 ASNS PTPRC DEGS1 FGF18 BAD ATP8B4 KIF14 TOR1A BABAM2 ANKHD1 APAF1 USP7 CDH18 GFI1B
APPBP2 GPATCH3 ENOPH1 AP4S1 ATP6V1A GMIP ALAD AMH FUT2 ATP5MJ HROB AMD1 ALOX12B GUCA2B FXYD3 ATP6V1D CD86 HAMP

Gene set: CPC006 MCF7 24H-dl-pdmp-64.0
